Organism: Homo sapiens
Source: Harmonizome dataset CM4AI KOLF21J CRISPRi Gene Perturbation Atlas
Set type: gene perturbation
Association: gene-gene perturbation associations by differential expression of gene A following perturbation of gene B
Measurement: gene expression by RNA-seq

Increased expression (278):
PCDHB10, MS4A4A, A4GALT, LIPH, SLC46A2, SPINK6, TNFRSF6B, PDIA2, UGT1A1, PCDHB8, TM4SF1, HES4, SERPINE1, RASA4B, AKR7L, CSRP3, TLE6, PRB4, RALGDS, CPED1, CFHR3, GJA5, SIX3, TMPRSS11D, UPK3A,
RHOXF2B, ZNF285, ABCC9, MYBPHL, DRICH1, SGPP2, OSR2, GLRA3, SPNS2, KHDC3L, KCNE2, RLN1, TTLL8, TTLL9, F2, MAGED4, SYCE3, OC90, GMNC, S100A2, C2orf80, GNAT3, LRRC56, SLC22A13, FETUB,
HSD3B1, OPRL1, GABRA6, C19orf67, GPR20, SLC23A1, HCRTR2, REN, ANKRD34A, BHLHE40, LRRC61, CFAP99, CATSPERT, PTH1R, PCDHGA9, ZAR1, RAG2, TRPC7, ACER1, DNAAF1, C9orf43, MLN, PROZ, TMEM40, ASB4,
BDKRB2, STATH, STYXL2, SAXO5, DRC5, DNAAF19, DUSP13B, CIMAP1B, GREP1, H4C12, EZHIP, RNF227, GPRASP3, DNAI7, LORICRIN, GUCY1A1, TMEM196, MYPN, LY6K, AWAT1, ADGRG1, TLR5, S1PR5, MSX2, SLC22A25,
FCGR2A, SCN10A, HPR, MAG, POLR2J2, TNFRSF18, CLDN2, TPTE, MIP, BST1, KCND1, PRDM7, SYT15, DYNAP, PNPLA1, MTMR11, S100B, CCR4, CCR3, TCF24, PIWIL3, LECT2, LTBP2, TAS2R19, CMTM5,
HSD17B13, TNN, GRK7, BTNL8, PABPC4L, KRT222, CPSF4L, ANKRD66, CYP1A1, FBP1, SLC47A2, SLC11A1, LCT, LGALS12, RAD21L1, MPZL2, ERMN, MBOAT4, APOB, A3GALT2, FNDC1, OR52L1, CTF1, DNAJB13, GAB4,
HAMP, CNTF, TRIM55, POU2AF1, DRD2, RBBP8NL, SLC25A34, ERVV-2, GPR150, CITED1, KCNA7, LAMB4, SKA1, ADAM18, ZNF835, GOLGA8R, PDK4, GPHA2, SLC38A8, SOSTDC1, KCNN4, SEC14L3, TEKT5, TEKT2, TEKT1,
KISS1, GTF2A1L, PCDHA13, KLK6, CEL, IP6K3, ATP10B, LRRC24, TSHZ1, GRAP2, MAGEA12, NLRP6, GGN, SLCO1C1, GREM1, STOML3, SHISA3, PADI1, KCNK17, KCNK16, ANGPTL6, TSKS, TMEM86B, SP6, FAM110D,
TMIGD2, ANKRD31, GAD2, NR4A3, MSANTD1, GPR78, VTCN1, NRSN1, MPP4, MEIG1, MMP13, HCFC2, SPDYE17, IL15RA, SYT12, DNAJC16, SLC30A10, FH, NLRP7, ATG4C, PRSS23, DYDC2, DUSP28, B9D2, GFPT1,
PRKRA, SYT16, CIBAR1, UBA1, OLFM2, SCAF4, HK1, SYK, IPO8, BCO2, SLC38A1, ADAM19, TGFB3, CYGB, FGFR3, FRY, ADRA1A, ARC, MYO1D, CPD, ZNG1E, TERF1, RAB11FIP2, TGFBR3, HERC5,
SIPA1L2, NR2C2AP, INO80, SHB, MON2, SHCBP1, COTL1, NMRK2, FHOD3, SLC25A40, SPATA33, MYOF, GNB5, EMC3, OXNAD1, POT1, ZNF766, DPH2, POLR2M, STRN3, COX17, MAN2B1, CNKSR2, NBPF14, RWDD3,
BMPR1B, ZNF43, SPATA1

Decreased expression (120):
CRYGB P2RY2 TFPI VIT IRF4 DRC10 PRSS53 HSF5 PLA2G4D NIPSNAP3B SIK1 SCN2A COL15A1 RGPD8 MYL7 RPH3A RAMP1 C8orf48 OR10A2 MYBPC1 NGFR PRRT4 ADAM8 IL11 CER1
SIRPA TMOD4 CARMIL2 GNMT LDLRAD2 TTLL13 TMEM35A BCO1 RAG1 ASIC1 C6orf163 PPM1M CDHR2 LHFPL1 TRIM72 KIFAP3 GPR39 RPH3AL TMEM259 GRPR STARD10 PRTG ALG1 SNX1 FNTB
INAFM1 MTX3 RNMT ZNF490 CYP2B6 SH3RF3 EYA2 SUMO2 HNRNPK KLHL26 RNF170 H2AC7 EHBP1 PBX1 TMED2 ALG11 BTBD17 RASSF6 LHCGR LRRIQ1 PCSK1N SLC19A3 CPSF1 DHX8 ACADS
AP5S1 MSR1 TMEM240 CNGA1 SOX4 PYCARD ZNF563 PEX12 SNORC TMT1B SLC24A5 MEX3B TEP1 ZBTB35 P4HA1 RAB9A QARS1 SNAP25 ZNF707 ZNF214 MFF FGF22 PDE11A ENPEP C9orf72
IWS1 CDO1 MT1E NQO1 NFKBIL1 CA8 RPP14 SFXN4 HCFC1 CKAP5 SLC5A5 AAAS GNG10 ENTREP3 CETN3 PPP1CC GNAI2 SETX TIMM10 ZNF506

Set: SLAIN1
SLAIN motif family, member 1.  (NCBI Entrez Gene Database, 122060)
